CPC015 HT29 6H-trichostatin a-10.0
Homo sapiens, Enrichr library LINCS L1000 Chem Pert

Set type: genes differentially expressed after treatment with a drug or compound
Resource: https://clue.io/

Up-regulated or higher (201):
ADAM20, ARHGAP11A, ABR, VWA7, ATF4, CTH, CAPN9, SLC17A7, AURKA, ZNF593, SDHAF3, GSK3A, BFSP2, APIP, B9D2, COL18A1, ATP6V0A2, GK, DNAH3, ALDH7A1, GAB2, GAP43, CEP68, KIT, AOC3,
DCLK1, MYLK, ACAT2, TEF, PLPBP, FYN, HADHB, SLC35F6, AIRIM, DDX42, H2AX, CCDC59, ENSA, CASQ2, GALC, CCNL1, APOE, PROS1, ALOX15, FSHB, ALDH18A1, IGFBP1, ALDH1B1, LILRB3, MELK,
MIA2, GABBR1, MAP3K4, IKBKB, DDX52, TAF9B, NRP2, BSPRY, STK10, GTF2E2, ZNF586, ATXN2L, POGLUT2, PLXNA1, GDF10, ALDOB, HLA-E, HERC6, ALOXE3, ACLY, AQP4, GTF2H3, HMOX2, CPNE6, EVA1B,
COPS7B, GALNT3, CCDC144A, ALAS1, GHR, TEDC2, ITFG1, DHRS12, DECR2, DSG2, CELSR3, ZNF451, PLXND1, ACOX3, CRISP1, C1orf35, CPNE3, RIPOR1, ACOX1, PTPRC, ADH5, APBA1, GALR2, BIRC2, RFPL2,
AKAP1, CAPZB, GGA1, IFT81, ANGPTL2, FOXN3, GULP1, TIMELESS, DGCR8, ELK1, MCOLN1, EDEM3, DKK3, CPN2, MPC2, HEG1, MPIG6B, BCL7C, HSPH1, ARHGAP28, ARL4C, CMPK1, HLA-F-AS1, ASIP, TJP1,
CCNA1, AURKB, PRCP, KYAT3, FAM182B, AKR1C3, ANXA11, PLS1, CAT, TRIM2, SMARCA4, EMG1, GNAI3, COL1A1, DNASE1L3, ACADL, PTPRF, DNMT3L, LAMA3, CTBP1, CACNA1D, AKAP10, IRS1, GNAQ, ETV2,
EZH1, PPIG, GTSE1, PTK2B, DDAH2, AMZ2, CACYBP, PACSIN3, APOC4, COPZ2, DLK2, CD93, MLLT11, COPS8, BAX, HNRNPH2, REX1BD, EPHA3, CA12, CUL4B, CD3E, PIN1, PCDH1, C11orf71, TAF7L,
APOOL, C9ORF38, CUL4A, KIAA0753, CDC20, ANKRA2, RETREG2, CALM1, ESRRA, CCNA2, AGFG2, ACTN1, IL22RA1, NOTCH1, ANGPTL4, PTPN12, FBXO24, RAB3GAP2, DST, DMTN, GADD45A, EXOG, AKR1C2, FAH, CLU,
GRK5

Down-regulated or lower (115):
IL16 CYP2A7P1 HRC AASS TPI1 PPP1CA OGT HAVCR1 FXYD7 GAL CTRL BFSP1 FAM149B1 DCAF8 CEP57 DAXX EVI2B SH3BP5 CUL9 CACNG2 EPO BAHCC1 HTR3A SMNDC1 LPGAT1
DTNA ADD3 OR7C1 CD6 CHN2 ADRA1A IFRD1 PPM1H AKR1C1 COA1 KRT4 DSP AKR7A3 BAZ2A FKBP1A NOS3 ZNF79 GPR137 ALX3 CYTH1 RECK NIPSNAP1 GLRX3 TNPO2 CDC42EP2
BLZF1 ZNHIT2 TEX264 FERMT2 EPHA4 ARHGAP25 ZNHIT6 CDK5RAP3 RFX5 TP53BP1 KRTAP2-4 ZNF783 SLC25A46 EXOSC4 FAM234B ATXN1 FGA ZNF232 HINT1 CXCL2 FBXO42 FBXO28 GAA CLCNKB EXOSC2
DNAJC6 NUSAP1 PCM1 FOXF1 BMP4 JMJD6 AXIN1 CTRB2 HFE ASGR1 VPS72 TCERG1 MPP3 HSD17B11 GOLPH3 FBLN2 RAC2 TRIO IFNA2 ZNHIT3 RABGAP1 PREPL PRR15L TSPAN3 ITGA2B
DMAC2L CMKLR1 NUS1P3 TMCO1 HR44 ACTR2 HS6ST1 PSMD10 TUBB6 ARID5B HILPDA LILRB3 CEP76 GAPDH GPRASP3
